Organism: Homo sapiens
Source: ChEA3 benchmark signatures
Content: genes that go down after a single transcription factor is knocked out, knocked down or overexpressed (GEO study)

Genes (189):
UBASH3B PTPRS PLEC CKB COL6A1 SOX9 GPM6B APP PFN2 PRRC2A CLIC1 TTYH3 GNB1 HIPK2 ZMYM3 TUBB2B SLIT1 ENO2 FDPS SLC39A6 LAMA5 SELENON ADGRB1 NUCKS1 RPL3
SEPTIN9 MARCKSL1 HMGA1 TTC3 PSRC1 NCAN TIMP2 FSCN1 MSI2 NUDT3 KLHDC8A LDHA SMARCA4 PRMT1 NOMO1 SMARCA1 IDH1 BSG IGFBP2 IGFBP5 NBAS DPYSL5 EGFR GTF2IP4 KIF5C
NT5DC2 FXYD6 PGK1 PDIA4 IDS DPYSL3 MLEC GNB4 FARP1 GNAS PPIA CYRIA PTPRZ1 NES SORT1 EEF1G MARCKS SOAT2 ACTB ARL4C FLOT1 MT-ND4 PGD MT-ND5 LDHB
DDR1 UBA6 GPRC5B GAPDH ST13 PDIA6 S100A9 MT-CO1 DDX11 VIM CEP170 GAP43 CDK2AP1 OAZ1 GPC1 YWHAZ CHI3L1 CLIP2 SDC3 FABP7 EEF1A2 L1CAM GLUL TUBA1A ABI2
TXNIP VEGFA PTN RNASE12 HMGCS1 PAICS SHC1 NOTCH1 SREBF2 SLC5A3 YBX1 PTPRF GPM6A NIPSNAP1 IDI1 APLP2 ENO1 ALDOA PON2 SLC22A5 NSD2 ACTG1 TPM3 AGXT LSS
UCHL1 TMSB4X CSPG4 ITGB1 MAGED4B BAALC PYGL SRI ETV1 AP2B1 UBA1 PTMS HNRNPA2B1 FADS2 CTNNB1 TMSB10 MTSS2 SNRNP200 RPL8 GANAB PRRC2B HSPD1 HSP90B1 GNAI2 XRCC6
WSB1 FDFT1 MYCN STMN1 TUBB2A NLGN2 TUBA1B POU3F2 BNIP3 CYP51A1 MAP4 PJA2 PTMA MAGED2 SACS MAP1B HACD3 NME2 SEPTIN6 JPT2 MTRNR2L12 NUP210 TRIB2 EXTL3 COL6A2
SESN3 SEPTIN11 TPM4 SCARB2 MAGED1 NOTCH3 AGRN DDIT4 MLLT11 CD63 MAZ PEBP1 GDI1 TUBB3

Experiment: KLF9 OE GBM1A HUMAN GSE62212 RNASEQ DOWN
